Gene list: Quantitative Follicular Helper Apoe GSE111779 1
Species: Mus musculus
Database: Enrichr library RNAseq Automatic GEO Signatures Mouse
Study: GSE111779
Set type: genes differentially expressed between conditions of a GEO RNA-seq study

Up-regulated or higher (250):
Slc25a22, Ifng, Aim2, Zfp90, Ankrd13d, Zfp36l2, Grk3, Dusp1, Kctd2, Ppp4r1l-ps, Sigirr, Igkv3-2, Ccl3, Il10ra, Pltp, Baiap3, Smarcc2, Haghl, Sidt1, Il7r, Glipr2, Atp2b4, Fxyd5, Ssh3, Igsf23,
S1pr4, Pla2g7, Arl4c, Ifitm3, Dtx1, Nkg7, Ly6a, Ric8a, Rinl, Insl3, Zfp219, Agrn, Ddr1, Rell1, Pcbp4, Spry1, Ccdc28b, Lilrb4a, Luc7l2, Kifc2, Nrbp2, Faah, Zfp14, Trim46, Thap3,
Synpo, Sfi1, Zbtb32, Ccl6, Gzmk, Impdh1, Fbxo27, Pde1b, Plscr3, Lgals3, Gigyf1, St6galnac6, Jchain, Ctsw, Zfp61, Unc119, Afm, Rbm3, RP24-560O24.2, Rsrp1, mt-Nd3, Mcoln2, Igkv19-93, Uvssa, 9930022D16Rik,
Ighg3, Gimap4, Gramd4, Hip1, Slc75a1, Piezo1, Ctse, Fbxo17, Mid1, Klf2, Lilrb4b, Arhgap9, Tnfrsf25, Adgre5, H2-Q4, Fos, Gimap5, Mta1, Slc38a9, Ppcdc, Gpm6b, Eml3, Grina, Arrdc1, H4c17,
Nfic, Lrp1, Xdh, Pou2f2, Ager, Flt3l, Emp3, Acaa2, Fyco1, Rhob, Zc3h6, Anxa6, Ighg2c, Nod1, Carns1, Efhd2, Lpcat4, Pirb, Plxdc1, Irgc, Kif21b, Rab37, Apoc1, Ighv1-12, Nbeal2,
Pld4, Krabd3, Entpd4b, Sema7a, Htatip2, Lag3, Tcea2, Fgr, Cdip1, G6pc3, Angptl2, Mefv, Ighv6-3, Slc25a20, Dennd1c, Thra, Trpv4, RP24-229E19.1, Fbxl20, Pcgf2, Ppm1j, Phka2, Igkv12-46, Kri1, Dhx34,
Chil3, Acsbg1, H1f0, Palm3, Tubb4a, Ms4a4b, Igfbp4, Itgax, Lgmn, Klhl5, Abca7, Csf3r, Mical1, Als2cl, Akr1b10, Man2a2, Esyt1, Ccl5, Megf8, Jund, Trbv13-3, Prrt2, S100a4, Crip1, Flot2,
Ifi208, C6, Rfesd, Cpt1a, Ssbp4, Ahnak, Shfl, Slc2a9, Tmem259, Tbc1d10c, Cxcr3, Nptxr, Tjp3, Cbx7, Ryr1, Flot1, Susd3, Slamf6, Zfp687, Il18r1, Tyrobp, Il12rb1, Use1, Nlgn2, Tmem254,
Ace, Gbp9, Gcfc2, Mypop, Sema4a, Tmem63b, Iffo1, Rasa3, Abca1, Rpl17, Plec, Zfyve28, Tap1, Itgad, S100a9, Kbtbd11, B4galnt4, Cirbp, Ehmt2, Zfp512b, Gm10382, Plekhg2, Igha, Ryr3, Prrt1,
Il18rap, Phldb1, Entpd4, Pitpnm1, Txnip, Trp53i11, Map4k1, Tbkbp1, Gramd1a, Lyz2, Tgfbi, Camk2g, Fcgr4, Kansl2-ps, Mast3, Pou6f1, Zfp523, Cd5l, Ankrd16, Tsc22d3, AC109138.1, Gm20605, Rasal1, Dennd6b, Mpeg1

Down-regulated or lower (250):
Adora2a, Aff1, Amd1, Apoe, Apol8, Areg, Arf4, Arl5b, Arrdc3, Art2b, Azin1, Bank1, Baz1a, Bcar3, Bcl10, Blnk, Cacna1e, Calr, Camsap2, Canx, Cbarp, Ccdc117, Ccdc61, Ccr7, Cct3,
Cd19, Cd22, Cd24a, Cd274, Cd28, Cd79a, Cd83, Cdkn1a, Ceacam-ps1, Cers4, Chd1, Chd2, Chd7, Chka, Chordc1, Chst3, Chtf8, Cltc, Coq10b, Coq8a, Cpeb2, Crem, Csrnp1, Cwc25, Cxcl10,
Cxcr4, Cxcr5, Cyp51, Dedd2, Cr2, Dgat1, Dnaja1, Dnajb4, Dock8, Dusp10, Dusp14, Dusp4, Dusp5, Dynll1, Dzip3, Enc1, Epc2, Errfi1, Etf1, Ets2, Fam107b, Fcer2a, Fcmr, Fkbp4, Fosl2,
Gadd45b, Gem, Gla, Gm15387, Gm28438, Got1, Gramd2b, Hacd3, Haus5, Herc1, Herc2, Hk2, Hmgcr, Hnrnpa3, Hnrnpc, Hpn, Hsp90aa1, Hsp90b1, Hspa1a, Hspa1b, Hspa5, Hspa8, Hspa9, Hspd1, Hsph1,
Idi1, Ifrd1, Igkv1-117, Il4, Impact, Insig1, Irf4, Irs2, Itgb8, Itpkb, Jmjd1c, Jmy, Kcnn4, Kdm6b, Klf4, Klf9, Kpna1, Ldlr, Lipo3, Lmna, Lrig1, Lrrc32, Ly6d, Maff, Malt1,
Mdn1, Med14, Med20, Mef2c, Mef2d, Mideas, Mnt, Morf4l2, Ms4a1, Nampt, Nanos1, Nasp, Nav2, Nbea, Ndel1, Nedd9, Nfil3, Nfkbid, Nfya, Nnt, Notch2, Npas4, Nr3c1, Nr4a1, Nr4a2,
Nr4a3, Nrip1, Ntrk3, Nup50, Osbpl8, Oxct1, P2ry10, P4ha1, Pax5, Pdcd1, Pde3b, Pde4b, Pde4d, Pdia3, Pdia6, Plagl1, Polg2, Ppp2ca, Prkar1a, Rab4a, Ramp3, Ran, Rasgef1b, Rbm14, Rel,
Rgcc, Rgs2, Rlim, Rnaset2b, Rnf43, Rora, Rybp, Sack1d, Samsn1, Saraf, Satb1, Sdcbp, Sdf2l1, Sesn3, Sfpq, Sik1, Skil, Slc16a1, Slc16a6, Slc1a5, Slc2a1, Slc2a6, Slc38a2, Slc5a3, Slc72a1,
Slc7a5, Smarca5, Smcr8, Smg7, Smox, Smtn, Snx18, Spata2, Spty2d1, Srebf2, Srsf3, St13, Stip1, Stk17b, Stx11, Suco, Susd2, Susd6, Swap70, Sytl2, Syvn1, Tagap, Tgif1, Tgif2, Tiparp,
Tle4, Tmem64, Tnfsf11, Tob2, Top1, Tra2a, Tra2b, Traf4, Trp53inp2, Tsc22d2, Ttn, Ubqln1, Usp2, Usp38, Utp14b, Vamp7, Vgll4, Vps37b, Wsb1, Ythdc1, Ywhaz, Zbtb10, Zbtb11, Zcchc12, Zfand2a
